Organism: Homo sapiens
Source: Harmonizome dataset Tahoe Therapeutics Tahoe 100M Perturbation Atlas
Set type: drug perturbation
Association: gene-drug perturbation associations by differential expression of gene following drug perturbation
Measurement: gene expression by RNA-seq

Increased expression (100):
HSP90B1, HSPA5, PRELID2, MT2A, ASPH, TTC3, RAD51B, CANX, LAMC2, MYH9, FNDC3B, ITGA3, GBE1, ATXN1, EZR, TPM4, LAMB3, FHIT, CTNNA1, AGAP1, INTS6, NDRG1, CALR, HNRNPH1, ERRFI1,
FNIP1, SPTAN1, ANXA1, SMAD3, WSB1, DOCK1, PPP1R15A, AKAP12, GOLGB1, ANKRD11, PDIA5, LARS1, EXT1, CREB5, NPM1, DIAPH3, CDK13, ARHGEF10, FLNB, SETX, ECT2, PARP4, EXOC4, PDIA4, ENO1,
TRIO, WWOX, PSD3, LPP, TBC1D22A, ANKRD36, OGA, GFPT1, SPTBN1, HKDC1, SCFD1, HIVEP2, MBNL2, RUNX1, ANXA3, MYO1E, TMTC2, ASAP2, LARP1B, LAMA4, AKAP13, OSBPL10, HSPD1, HERC4, LDHA,
DNAJC3, HSP90AA1, UACA, RERE, CARD11, LIMCH1, DYNC1H1, NCEH1, ERBIN, RNF213, ATF4, SMC1A, PCSK5, CMIP, MYOF, NFE2L1, PLEC, HM13, NFX1, CEP128, MACC1, GCC2, HSPA8, LRRC23, TEAD1

Decreased expression (100):
- GAPDH (glyceraldehyde-3-phosphate dehydrogenase)
- ZNF292 (zinc finger protein 292)
- TBL1XR1 (TBL1X/Y related 1)
- MATR3 (matrin 3)
- DCBLD2 (discoidin, CUB and LCCL domain containing 2)
- FTH1 (ferritin heavy chain 1)
- PPP2R2A (protein phosphatase 2 regulatory subunit Balpha)
- PABPC1 (poly(A) binding protein cytoplasmic 1)
- HMGA1 (high mobility group AT-hook 1)
- SNX9 (sorting nexin 9)
- CCNL1 (cyclin L1)
- RPS6 (ribosomal protein S6)
- CCND1 (cyclin D1)
- TCERG1 (transcription elongation regulator 1)
- MAP3K2 (mitogen-activated protein kinase kinase kinase 2)
- KMT2E (lysine methyltransferase 2E (inactive))
- RNF145 (ring finger protein 145)
- ITGB8 (integrin subunit beta 8)
- PKM (pyruvate kinase M1/2)
- ANKRD28 (ankyrin repeat domain 28)
- RHEX (regulator of hemoglobinization and erythroid cell expansion)
- MKLN1 (muskelin 1)
- UGCG (UDP-glucose ceramide glucosyltransferase)
- WDR43 (WD repeat domain 43)
- DHX9 (DExH-box helicase 9)
- RPS19 (ribosomal protein S19)
- RPL35A (ribosomal protein L35a)
- KRT7 (keratin 7)
- RACK1 (receptor for activated C kinase 1)
- PUM2 (pumilio RNA binding family member 2)
- SBF2 (SET binding factor 2)
- WAC (WW domain containing adaptor with coiled-coil)
- PTBP2 (polypyrimidine tract binding protein 2)
- TMSB10 (thymosin beta 10)
- TSC22D2 (TSC22 domain family member 2)
- B2M (beta-2-microglobulin)
- RPL32 (ribosomal protein L32)
- ZFP36L1 (ZFP36 like 1 zinc finger CCCH-type)
- RPS24 (ribosomal protein S24)
- LRRFIP2 (LRR binding FLII interacting protein 2)
- RHOA (ras homolog family member A)
- NCKAP1 (NCK associated protein 1)
- NUCKS1 (nuclear casein kinase and cyclin dependent kinase substrate 1)
- H1-0 (H1.0 linker histone)
- RPL34 (ribosomal protein L34)
- RPS5 (ribosomal protein S5)
- NRIP1 (nuclear receptor interacting protein 1)
- RPS8 (ribosomal protein S8)
- PARD3 (par-3 family cell polarity regulator)
- ZNF148 (zinc finger protein 148)
- RPS2 (ribosomal protein S2)
- USP3 (ubiquitin specific peptidase 3)
- WWC1 (WW and C2 domain containing 1)
- RFX7 (regulatory factor X7)
- STRN3 (striatin 3)
- RPL5 (ribosomal protein L5)
- SCD (stearoyl-CoA desaturase)
- UBE2K (ubiquitin conjugating enzyme E2 K)
- RPL23 (ribosomal protein L23)
- EEF2 (eukaryotic translation elongation factor 2)
- UBE2E2 (ubiquitin conjugating enzyme E2 E2)
- OLA1 (Obg like ATPase 1)
- KMT2C (lysine methyltransferase 2C)
- RTN4 (reticulon 4)
- YBX1 (Y-box binding protein 1)
- ANKRD17 (ankyrin repeat domain 17)
- VEZT (vezatin, adherens junctions transmembrane protein)
- CD46 (CD46 molecule)
- RAD23B (RAD23 nucleotide excision repair protein B)
- FTL (ferritin light chain)
- PFN1 (profilin 1)
- SREK1 (splicing regulatory glutamic acid and lysine rich protein 1)
- ADAM9 (ADAM metallopeptidase domain 9)
- PTMA (prothymosin alpha)
- SREBF2 (sterol regulatory element binding transcription factor 2)
- RAB3GAP1 (RAB3 GTPase activating protein catalytic subunit 1)
- FAM168B (family with sequence similarity 168 member B)
- SINHCAF (SIN3-HDAC complex associated factor)
- RAB7A (RAB7A, member RAS oncogene family)
- RLF (RLF zinc finger)
- NAA50 (N-alpha-acetyltransferase 50, NatE catalytic subunit)
- PUM1 (pumilio RNA binding family member 1)
- PPP2CA (protein phosphatase 2 catalytic subunit alpha)
- GNAS (GNAS complex locus)
- ELF3 (E74 like ETS transcription factor 3)
- MEF2A (myocyte enhancer factor 2A)
- APP (amyloid beta precursor protein)
- RPS23 (ribosomal protein S23)
- PAWR (pro-apoptotic WT1 regulator)
- EEF1G (eukaryotic translation elongation factor 1 gamma)
- TPT1 (tumor protein, translationally-controlled 1)
- LOC112694756 (uncharaterized LOC112694756)
- UBE3A (ubiquitin protein ligase E3A)
- NUP54 (nucleoporin 54)
- ANKRD12 (ankyrin repeat domain 12)
- FXR1 (FMR1 autosomal homolog 1)
- UBP1 (upstream binding protein 1)
- PTBP3 (polypyrimidine tract binding protein 3)
- MAP4K5 (mitogen-activated protein kinase kinase kinase kinase 5)
- NOP58 (NOP58 ribonucleoprotein)

Gene list: Lumateperone (tosylate)_HEC-1-A
Lumateperone (tosylate) perturbation in HEC-1-A cell line (Tahoe Therapeutics)
